CPC006 A549 24H-wortmannin-10.0
Homo sapiens, Enrichr library LINCS L1000 Chem Pert

Set type: genes differentially expressed after treatment with a drug or compound
Resource: https://clue.io/

Up-regulated or higher (54):
- ABI2 (abl interactor 2)
- ACAA2 (acetyl-CoA acyltransferase 2)
- AKAP13 (A-kinase anchoring protein 13)
- AMDHD2 (amidohydrolase domain containing 2)
- AMHR2 (anti-Mullerian hormone receptor type 2)
- ANKMY1 (ankyrin repeat and MYND domain containing 1)
- APAF1 (apoptotic peptidase activating factor 1)
- APOBR (apolipoprotein B receptor)
- ARHGEF17 (Rho guanine nucleotide exchange factor 17)
- ARMC6 (armadillo repeat containing 6)
- ATN1 (atrophin 1)
- CA4 (carbonic anhydrase 4)
- CCDC106 (coiled-coil domain containing 106)
- CDH3 (cadherin 3)
- CLDND1 (claudin domain containing 1)
- CNOT1 (CCR4-NOT transcription complex subunit 1)
- CNPPD1 (cyclin Pas1/PHO80 domain containing 1)
- COPZ1 (coat protein complex I subunit zeta 1)
- CPNE6 (copine 6)
- CPOX (coproporphyrinogen oxidase)
- DPT (dermatopontin)
- DTNA (dystrobrevin alpha)
- DTX2 (deltex E3 ubiquitin ligase 2)
- EI24 (EI24 autophagy associated transmembrane protein)
- EOLA1 (endothelium and lymphocyte associated ASCH domain 1)
- EPRS1 (glutamyl-prolyl-tRNA synthetase 1)
- EZR (ezrin)
- FBXO11 (F-box protein 11)
- FOXM1 (forkhead box M1)
- FSD1 (fibronectin type III and SPRY domain containing 1)
- GABBR2 (gamma-aminobutyric acid type B receptor subunit 2)
- GGCX (gamma-glutamyl carboxylase)
- HAVCR1 (hepatitis A virus cellular receptor 1)
- HDAC6 (histone deacetylase 6)
- HEXB (hexosaminidase subunit beta)
- HSPA1L (heat shock protein family A (Hsp70) member 1 like)
- HUS1 (HUS1 checkpoint clamp component)
- ID2 (inhibitor of DNA binding 2)
- IFT81 (intraflagellar transport 81)
- IL13RA1 (interleukin 13 receptor subunit alpha 1)
- KBTBD11 (kelch repeat and BTB domain containing 11)
- KCNK5 (potassium two pore domain channel subfamily K member 5)
- NOP14-AS1 (NOP14 antisense RNA 1)
- NRIP3 (nuclear receptor interacting protein 3)
- NVL (nuclear VCP like)
- PCBD1 (pterin-4 alpha-carbinolamine dehydratase 1)
- PLPBP (pyridoxal phosphate binding protein)
- PPFIBP2 (PPFIB scaffold protein 2)
- PRAF2 (PRA1 domain family member 2)
- RASGRF1 (Ras protein specific guanine nucleotide releasing factor 1)
- TAX1BP1 (Tax1 binding protein 1)
- WSB1 (WD repeat and SOCS box containing 1)
- YIPF1 (Yip1 domain family member 1)
- ZNF669 (zinc finger protein 669)

Down-regulated or lower (94):
ACTB, ADAM5, ADGRE3, AMBRA1, AMD1, AMH, ANKRD36BP2, ANXA5, APAF1, APMAP, AQP1, ARHGDIB, ARL4C, ARMC8, ARSB, ATP6V1D, ATXN7L1, BABAM2, BAD, BAHD1, BDH2, BICD2, BTC, BTN3A1, C2CD2,
CALU, CCNF, CCT5, CD47, CD86, CDC16, CDKL3, CDKL5, CENPA, CES2, CES3, CETN3, CIB2, CLUL1, COL5A1, CYP2D6, DAXX, DBN1, DCAKD, DEGS1, DUSP3, EED, EGFR, ELMO1, EPS8,
FADS3, FERMT2, FMO2, FOLH1, FRAT1, GABRA6, GABRG2, GFI1B, GJB5, GNAS, GNB3, GPX7, GUCY1A2, H2AC8, H2AZ2, HIF1AN, HLA-B, HROB, ITGB3, LAGE3, LSR, MAPK13, MYL9, NALF2, NENF,
NPBWR2, NR2F6, PAFAH1B3, PAICS, PKLR, PLEKHH3, PLOD3, PMP22, PMPCA, PNLIPRP2, RPN1, RRP8, SNCA, SSBP2, ST3GAL6, STAT5B, TIMM17B, TOR1A, WASF3
